Gene list: GSE180951_2_v_3_bleomycin_mouse
Species: Mus musculus (genes given as human orthologs)
Database: Harmonizome dataset RummaGEO Drug Perturbation Signatures
Description: cd19+ b cells addl70 3 14d time day14 disease model status control vs bleomycin d21 cd19+ cells b time day21 disease model status fibrosis activated (RummaGEO, )
Study: GSE180951
Link: https://rummageo.com/term-search?q=GSE180951
Set type: drug perturbation
Association: gene-drug perturbation associations by differential expression of gene following drug perturbation
Measurement: gene expression by RNA-seq

Increased expression (497):
ENAM TCF7 IL2RB EOMES NEU3 TAFA3 KLHL33 MASP1 UCP1 CELSR1 ZNF207 TNFRSF4 HERC3 SAMD9L ACOT7 SPIRE2 CMA1 UBE3A SEMA4A RLIG1 IL9R LANCL3 ABRACL TRIM66 LAMA4
ATP1B4 WAPL EPCAM KCNK12 ITGAE GFAP FMR1 DUSP26 ENO4 AFDN MINAR2 CD300LB DCAF13 HSPA1L ARL4C SETD5 LMOD3 TTC9 MUC21 RAP1GDS1 GPR35 ITK SLC12A2 ABTB3 VSTM2A
TNC ELOVL6 CLRN3 TNFSF8 ZUP1 ZBTB26 CREB1 LRRC9 CHCHD5 FGF11 CSF2RB UPP2 RIMKLA GGH MAPK12 SLC12A1 FTSJ3 ATR MMP14 NIN ZBTB37 GZMK SEPTIN7 ABCC8 CCDC78
HNRNPR ADAMTS14 THEMIS TTC16 GATM PIK3R6 ARHGEF37 PMS1 CMPK1 NBEAL1 TENT2 RAMP3 PRRT1 TARS1 TNNT2 CD7 NCOA7 PPM1H AK3 HID1 SMIM33 XRCC6 UBE3C PVRIG TTC9C
DENND6A PICALM MAGT1 CBX3 DOCK5 ZNF329 CHGB ABHD18 PCDH19 KLRK1 CCDC33 GATA1 MYO16 UBL4B NTNG1 KRT77 HUS1 ATRX TDRP DOK2 HSPA12A TOPAZ1 MOB1B SLC26A2 NKG7
GNAS AEN HOXB6 COL11A1 CCR8 DCUN1D3 CSF1R SLC9A2 SCML2 ADAMTS16 TERF1 MDM4 ANKRD2 SHPRH CCNT2 C1QTNF1 ERBB4 SCAI ANKRD12 PBRM1 KDM1A RAB3GAP1 MAP3K21 TCAF2 SNCAIP
DMTF1 ANXA2 SYT16 RBM5 PRKN LMO7 BMX ERMN LRP12 ZNF397 BCAN PCSK1 CLEC5A FREM1 DDX46 CACNA1A SH2D7 LUC7L3 SPAG17 COL16A1 USH2A B3GALNT2 ITGAD PPIA UBE2L6
NID1 TRIML1 HEXD FYB1 RAD1 NKX6-1 PPP1R9B ZNF804A TAL2 F13A1 ELOVL2 VAT1L TRPM6 ITGAX GZMB MYO1F EVX2 VPS13B KCNJ8 ASIP IRF3 ARSK FUT7 B3GNT2 RNF32
CST7 SLC25A48 DUT MTCH1 IGSF6 MCMDC2 HS6ST2 ERC2 ABCA9 ABCD2 KIRREL2 IQGAP2 TDRD5 RIF1 EARS2 SELENOV FAM20C PIBF1 NRDC C3orf22 TRIP11 CALHM5 DOK5 LPGAT1 ST8SIA6
PTPRO TNFAIP8 SOS2 DAPK2 NXPE4 CNOT6 RBFOX3 PKD2L1 SLC35A3 MAPDA MRLN BTBD7 YWHAH MED14 NQO1 NLGN3 IL1B DMRTC1B KCNE3 GRK3 VEZT PRKRIP1 THAP2 KLK9 FOXL2
CDC37L1 EYA2 STYX RASSF4 RABGAP1L MSH3 RAD50 LYPLA1 WDR43 ZMYM6 TMEM70 NRG1 HJV SRPK1 XNDC1N HPS3 GFM2 CTSW PAN3 KCNC4 AP2B1 GPC1 TIA1 TRPM1 ATP8B4
CD8A KCTD4 KCNC2 CHST8 COL5A3 CRIP1 SERPINA9 SEC22C MITD1 SPOPL UGGT2 CASP8 DSCAML1 FCER1G MTARC2 SAMHD1 HTR1A MTIF2 SSTR3 NOL8 MAFB FAR1 OLFM1 CRISP2 LAT
FN1 IFT54 PAXBP1 GPR17 IGFBP4 PCM1 CDK18 ZBTB18 ATXN3 CD96 SNN HOXC6 PWWP2A PIK3C2G RAMP1 PAX2 SIRPA PLA2G4D CERS3 DNPH1 DERL2 KCTD21 CXCR3 TASOR DHCR24
CCND2 TNPO1 FMR1NB PATE2 CHUK LMOD2 SLC37A3 SCART1 OPTC KCNT2 FSIP2 DNAJC19 TRPC3 HRNR GZMA TIFAB NCR1 XIRP2 SRGAP2 ADGRG5 DAPL1 NKAIN3 KIF6 GOLGA1 WDR37
SLC25A40 SPATA20 FAM187A PKLR AK4 GOLM1 HAVCR2 CD14 CERS6 CD8B SULT1A1 NAT10 KCNA6 FCRL5 TBX21 OGT KANSL1L ZFC3H1 IDO1 BCL11B TNFSF4 IREB2 PSAPL1 MUC17 LAD1
UHRF2 GRM6 TMPO SLC12A7 FILIP1L NAV1 PRPF40B NDUFA5 ITGAM SLAMF6 TBC1D2B BOD1L1 CPSF6 GRIA1 SALL4 LPCAT4 CYTH4 ANKRD35 VPS26B LRP1 PDLIM4 ATP1A3 PLEKHG6 ECRG4 NME8
DEPDC7 FOXI2 FAM120B MOSMO CD2AP RPS6KL1 RACGAP1 GIT2 ZSWIM9 ARSI CCR2 POU2AF2 CD27 KCTD9 SCGN RINL KRIT1 RAB22A C1QTNF5 CD3G EMILIN2 MARCHF10 STYXL2 LCK POU3F1
CACNA1G SKAP1 FAM111A XRN1 BRMS1L PTMS CRTAM NRARP LPAR6 PRR33 EPHB6 ZDHHC21 C13orf42 ZFYVE16 FASLG GPRIN2 HAO2 TNFSF12 PRKCH NCBP3 PCDHA8 CLSTN3 P4HA2 B4GALNT4 SMARCB1
MDFIC2 C9orf153 MYH15 MYPOP SLC6A19 GRK5 CRK TMX3 HDX GPRIN3 CDK15 TCAP ARHGEF10L C5orf34 LRRIQ3 RBBP5 CMTM1 ATP2B4 TEX44 GSAP TM6SF1 S100A14 COL15A1 SENP1 MMP20
HOOK3 SLF2 ADAMTS7 CD226 ULK4 SP8 RFX8 TDRD9 SYT6 CLNK HS3ST4 UGT3A1 CCL5 LPL ISOC1 HIP1 CCDC182 SERPINB10 NDUFS1 PPA2 COG5 CTNNB1
